RPS6KA3 knockdown 96h A549
Homo sapiens, Enrichr library L1000 Kinase and GPCR Perturbations

Set type: genes differentially expressed after knockdown, knockout, mutation or overexpression of the named gene
Resource: https://clue.io/

Up-regulated or higher (300):
MFN1, SETD1A, LOC100130331, ACOX3, ADRA1D, ZNF674, SYCE1L, RAB9BP1, SLCO1A2, HCG4B, RNF17, MYEF2, CYP2A7P1, IL17A, A4GNT, CCT8L2, ZNF225, TAF1, PLLP, ZNF81, ZNF471, RARS2, BRSK2, SERGEF, MGC13053,
REPS1, MAGEB1, GNAZ, RAD21L1, GUCY1A2, LYN, MAU2, FGF1, PLA2G2E, CDH7, DIAPH3, IL5RA, RAD54L2, ZNF3, TAF9B, SPACA1, GTSE1, IMP4, MASP1, NPEPPS, ZSCAN16, ERC1, PCNX2, APRT, ZCCHC14,
CHRNB3, RGS7, ZIM2, SPAM1, IAPP, DNAJC28, SMIM2, INHBC, PCDH11X, USP53, IMPG1, ZBTB33, MTMR7, FAM13C, METTL5, GRID2, ACSL6, TRMT44, TNP2, ADRA1A, ZNF749, KIF25-AS1, MEOX2, RPS6KA6, TIMM44,
ZFP2, MAML3, GNAO1, WNT8B, ZNF780B, ADRA1B, LOC100131510, CYP3A43, ARHGAP6, LY6G6E, MARF1, ABHD17A, ZNF355P, ADARB2, FTO, NEK4, PREX2, TERF2, HCN2, GJA9, AKIRIN2-AS1, TAS2R9, EFR3B, ZNF146, FBXO4,
FLJ13224, MCF2, KIAA0753, PDE6C, FAM224A, LYRM9, KIAA0319, LGI1, ZNF695, SIX6, SLITRK2, OR6A2, MACF1, OR2H2, FAM135A, ENTPD3, EYA2, TPM2, RPUSD2, THPO, GRIA1, PRO2964, FBXL7, OR10H2, BRINP1,
SOHLH2, ADAM3A, CRIM1, MC2R, WDR33, RAVER2, WSCD2, PKD2L2, LMAN2, N4BP2L2-IT2, ZNF234, RREB1, GKN1, THAP1, TIMP1, IFNA5, CLCA3P, SLC25A30, GAD2, ADGRV1, SPICE1, ABHD18, CFAP68, PPBPP2, ZNF214,
LRTM1, ZNF287, TEF, ZFP37, RMDN3, TRAPPC13, PHIP, MTAP, ASIP, LOC100287387, GRIA4, RBP4, ADAM7, NOL8, PBOV1, FCGR1A, ANGPTL8, FBXW10B, DTNA, CREB1, JUNB, AGRP, OR2J2, HS3ST3B1, CNOT4,
OR7A10, H2BC13, ADGB, ABCC9, ST8SIA3, ZNF80, PURG, GRIK1, LOC100127886, PF4V1, MAGEB4, SLC4A10, CHRNB4, CFAP43, BORCS6, FAM90A1, CDKL1, SLC27A2, GRM5, CDADC1, ITGA3, JUND, TRPM3, ZIC4, DMAC2L,
VHL, PDHA1, THAP9, IL22, KLHL28, ZNF493, CTSZ, TLL1, ZNF41, HCG4, TEX12, LOC100294145, RIMS1, RAB40A, KNL1, SNAPC4, DLGAP1, CTBP2, MRPS15, TBR1, GNB5, MED25, LOC100130354, NAG18, ADAM18,
ATP6AP2, SOX18, DPP6, SURF1, KRT19P2, INVS, OR7C1, BBIP1, CC2D1A, NOL7, MYO7B, OPRPN, CPLANE1, MTFR1, TACR3, GP5, CDH9, CDKL3, OPRM1, OGA, NSUN7, FAABTP, KLHL35, APBA2, MC3R,
KCNK13, SP2, MAPK8IP3, WDR45B, CA10, HUWE1, ANKRD36BP2, PCSK2, DYM, IBTK, CCDC57, PPY2P, C1orf35, GPR75, SNX16, ZNF268, NPHP1, BPESC1, IFNA6, ADGRL2, KCNMB2, ZNF484, PCDHB8, FGFR1, TAF4B,
MORC1, CTAGE1, ZNF571, TRPC5, CSPP1, PCDHGA11, PPARA, EXOSC1, PPP4R4, KIAA1654, PDE12, OR2F2, DCAF13, SYT12, SPATA31F2P, KDM5A, F2RL3, TDRKH, SORCS3, MAPK4, IL2, PDE6B, IRX5, BTG2, NOX3

Down-regulated or lower (300):
ABCC2, ACADS, ACTL7B, ACTN3, ADAM20, ADAMTS7, ADGRB1, AGFG1, ALKBH4, AMELY, AMN, ANAPC5, ANKFY1, ANKS1A, AP4S1, APBB1, APOL5, ARAP1, ARHGEF16, ASAP3, ATAD3A, ATOSB, ATP6V1A, BABAM2, BAD,
BARX2, BBS4, BCL7B, BMP5, BRF1, BUB1, C12orf43, C1QL1, CAAP1, CACFD1, CACNA1G, CACNG1, CACNG5, CACTIN, CAPN11, CAT, CBX2, CCDC106, CCDC51, CCDC70, CCDC86, CDC25A, CDH15, CDKAL1, CDKN2A-AS1,
CEBPB, CEMP1, CENPO, CERS6, CHAT, CHMP6, CHRD, CHRM2, CLTB, CNOT9, COA7, COPS3, COTL1, CPNE6, CPSF7, CRCP, CRYBA4, CRYBB2, CRYM, CSF3, CSNK1G1, CTNND1, CWF19L1, CYP4F12, CYREN,
DAO, DEGS1, DISC1, DKFZP434A062, DNAAF8, DNAH2, DNM2, DUX1, ELP3, ERBB3, ESPN, ETV4, EVX1, FANCC, FBXO24, FGF6, FNDC8, FOXC2, FOXN1, FSCN3, FSTL4, FTCD, FZR1, GAB2, GFRA2,
GGTLC2, GJB4, GJD2, GLE1, GLP1R, GNA14, GOLGA8G, GP2, GPN1, GPR137, GRK2, GRM4, GTF2A2, H1-1, H2AJ, H2AX, HAUS5, HDAC11, HIPK1, HNF1A, HNF4G, HOXC13, HTR3B, HYI, IBSP,
IFNA21, IFNA7, IFNB1, IGF2BP3, IGHG1, IGKC, IHH, IL17RC, IL24, IPO4, IRS4, IRX4, ITGA2B, KALRN, KCNC2, KCNK7, KCNQ1DN, KIF1C, KLHDC10, KLHDC3, KLHL25, KRT31, LAIR1, LFNG, LHX5,
LIMK1, LINC01565, LOC100129648, LOC100506571, LOC100507284, LOC80054, LRCH4, LRRC31, MAN1A2, MAP3K10, MAPK8, MAT2A, MBTPS1, MED27, MELTF, MEST, MGLL, MICAL1, MIIP, MISP, MNX1, MPPED1, MTA2, MYH6, NAGLU,
NCAPH2, NCR2, NECTIN1, NEUROG3, NF2, NFRKB, NISCH, NKX6-1, NOL9, NOX5, NPHP4, NR2F6, OGFOD2, OPRL1, OSBPL10, OSM, OTUB2, OVOL1, PACC1, PACS2, PARP8, PCDH1, PCYT1A, PDE6D, PDGFRB,
PDIA2, PDIA6, PFKFB4, PHAF1, PHF10, PHF7, PHLDB1, PHOX2A, PIGO, PITX3, PLEKHM2, PLIN2, PLK4, PLXNB3, POU6F1, PRDM5, PRKAR2A, PTDSS2, PWP1, PYCR1, QRICH1, RAB35, RAB3D, RAD51, RAX,
RCC1, RECQL5, REM1, RGS6, RNASEH2A, ROBO4, RPL3L, RPL7A, RPLP1, RPN1, RPS23, RPS24, RPSA, RRH, RUNX2, SART3, SEMA7A, SERPINB5, SH3BP1, SHBG, SHPK, SIRPB1, SLC26A1, SLC38A7, SLC39A2,
SMARCD1, SMC4, SMO, SMYD5, SNTB2, SORT1, SPINT3, SPMAP2, ST8SIA2, STAM2, STUB1, SULT2B1, SUZ12, SZRD1, TAOK2, TCP11, TGFBR3, THAP3, TLE1, TLE6, TMSB10, TNS4, TOLLIP, TOP3A, TP53TG5,
TPSD1, TREX2, TRIB3, TRIM46, TSC22D2, TSKS, TTLL3, TTLL4, TUBA4A, TUBA8, UNC45A, UNC5B, USP5, UTP14A, VGF, VPS28, WDR44, WDR62, WNT10B, WNT6, YIF1B, YY2, ZBTB7B, ZNF174, ZNF613
